# ARG2

Organism: Homo sapiens
Source: Harmonizome dataset LINCS L1000 CMAP CRISPR Knockout Consensus Signatures
Set type: gene perturbation
Association: gene-gene associations by differential expression of gene A following perturbation of gene B
Measurement: gene expression by L1000 assay

arginase 2. Arginase catalyzes the hydrolysis of arginine to ornithine and urea. At least two isoforms of mammalian arginase exists (types I and II) which differ in their tissue distribution, subcellular localization, immunologic crossreactivity and physiologic function. The type II isoform encoded by this gene, is located in the mitochondria and expressed in extra-hepatic tissues, especially kidney. The physiologic role of this isoform is poorly understood; it is thought to play a role in nitric oxide and polyamine metabolism. Transcript variants of the type II gene resulting from the use of alternative polyadenylation sites have been described. [provided by RefSeq, Jul 2008] (NCBI Entrez Gene Database, 384)

Increased expression (250):
RPS4Y1 EIF1AY KDM5D TACSTD2 ADIRF SCNN1A KRT19 STK10 MMP7 EEF1A2 AQP1 CSTA KRT5 LTF MAL GRB7 SLC6A8 EPCAM IFIT1 ARNT2 CYB5A ID1 ADH1B VCAM1 C7
SLC25A46 IFI44 SLC3A1 RGCC MYBL1 JCHAIN ARHGAP29 USP9Y RADX EGFL6 GPM6B DDX3Y FKBP4 SFTPA2 MSMB LAMP3 SFTPB TSPAN13 KMO ALOX5 IFI44L ORC1 C2CD5 NUSAP1 KRT7
FABP4 APOBEC3G DCK EHD3 TLR4 SPON1 SPOCK2 CD93 SLPI IGFBP2 GJA1 CLDN7 FGFR2 PEA15 CHST15 HPGD HMGA1 MYH10 SNX10 SDC4 SERPINA1 SCN3A AOC3 HERC5 VCAN
UGT2B28 ALDH5A1 NETO2 VAMP8 S100A2 NQO2 SELL S100A8 LCP1 PRAME OLR1 GIMAP6 TMSB15A KRT15 SFTPD GUCY1A1 SEMA6A PTGER4 PLK1 CCNB1 SCGB1A1 ALDH8A1 TTTY15 HEY1 SLC39A8
NEBL LPAR6 ENPP4 ZNF165 ZW10 KCNJ16 GNPTAB FXYD2 PTHLH CD200 PTH2R ANOS1 MX1 CX3CL1 MEF2C RFC5 KYNU IFI16 TKTL1 WARS1 CDH1 SDC1 DMTF1 PSMF1 H2AC6
GINS1 LMNB1 EMP1 EMCN CP FUT1 FCN3 ELF3 CCDC91 GALNT14 ANXA10 CNDP2 CALB1 GYPC BIRC5 KRT14 SFTPC EMP2 ZNF395 CAV1 SAXO6 TMEM47 RPS5 MSLN CCK
NUP85 GABRP LTA4H ACP3 RRM2 THY1 C5AR1 CYP4B1 ISG15 EIF5A SERPINB9 BAG3 SPARC DERA SERPINB5 DHTKD1 ESM1 FGFR3 SLCO4C1 SCGB2A2 SLC17A3 CEP15 CDH5 MYD88 ATG3
GATD3 UPK1B HS3ST1 AMZ2 MGP VWF PSCA TMEM100 SLC14A1 IFI27 CDH6 TAPBP QPCT CHRDL1 INHBB PRKY IRF7 ENPEP PIP4K2C MRPS7 SLC34A2 KCNS3 MYBL2 GPX1 LDB2
LMCD1 HERC6 RNF5 FOXC1 CD40 CTSH CD96 CXCL13 NRGN FRZB HMGN4 TBC1D31 NMU SH3YL1 NIT2 ASRGL1 NOTCH4 BTF3 BIRC3 RAB13 USP18 MNS1 UBE2L6 TUBA1A RARRES2
ZNF204P MSMO1 MT1M S100P ID4 WIF1 PCTP SRGN ZNF354A KLRF1 NTRK2 PSMB9 HMGN2 GSTA1 SNRPB CNPY3 RAD51AP1 PAPSS2 LEPR MAGEB2 MX2 KCNN2 ATOX1 APOBEC3B MAMLD1

Decreased expression (250):
XIC, SMC1A, RNPS1, PEG3, PHACTR2, DLK1, SELENOP, SYNJ2, SLC25A13, PUDP, AGR2, GOLIM4, ENPP1, KDM6A, FNDC3B, PLOD2, IKBKE, GAS1, FCGBP, TSPAN8, ABCA1, MBL2, FOCAD, TNC, BASP1,
F13A1, RTN2, ABHD6, GBP2, MLLT3, EIF1AX, ZBTB18, TM4SF1, MAB21L2, CHI3L1, FLNB, SLC35D1, TG, ARID4A, MELK, SPRY1, SIK1, GLS, FAM110B, PLPP3, PTP4A1, CPVL, CHRNA3, SFRP1, GALNT12,
TPD52L1, EML4, KCTD14, MMP3, AUTS2, CD164, TFF3, C1S, DDX3X, PSD3, TENT5A, MTUS1, IQGAP2, LGR4, CREB1, SLC46A3, CITED2, CD74, SNX7, QPRT, LRIG1, LGR5, PDGFRL, BTG2, ACVR1,
CXCL8, MAPK6, IL2RG, DDR2, CD320, BAG2, PLA2G2A, NEAT1, ACSL3, SOCS1, SUPV3L1, ARHGEF40, NOTCH2NLA, NRIP1, TMEM135, NFAT5, CEMIP, CLIP3, NBPF10, CLCA1, MATN2, EIF2S3, BCL3, GATA6, LSM5,
CHN2, MARCHF6, AK1, CXCL1, IL32, RGS4, WASL, ZNF91, CITED1, IRS1, SLC7A8, FST, CEACAM7, EFHD2, ANK2, CAAP1, ZC3H12A, DUOX2, STS, SPINK2, MFAP5, CHGB, TMEM164, MCFD2, PEG10,
CD55, HSPA1A, GOLM1, KANK1, AKR1C2, EPB41L4B, DNMBP, ATP6V0A1, CHD7, DSG2, BIN1, SPRY2, MYB, SOD2, IPO5, PLAT, TNKS, ABAT, MSRB1, TRIO, NCK1, USP9X, PLAAT4, ADNP, KDM5C,
PYCARD, TUBA4A, ITM2A, APOH, ARHGAP17, MAP7, PLBD1, PIGR, ENC1, CLU, TPCN1, BMPR1A, HEBP2, HOXA10, KCNJ2, IKZF1, SLC38A1, SLC5A6, CDA, ERMP1, GCNT3, FABP1, CTSB, FRS2, CDC50A,
SLC2A3, PALLD, EDEM3, UBA1, BSG, MXRA8, SLC12A2, PDGFD, SPEN, TMC5, SCARB2, RGS16, HEPH, YAP1, MGAT2, MAP1A, ATP10B, CHP1, KLHL9, IRF4, ABHD2, ATP5MJ, JUNB, EPHB3, DLG1,
SCARA3, CSGALNACT1, TCTA, SPTBN1, DYNC1LI2, SLC26A3, ZMAT4, CREB3L2, GUCA2A, CNOT7, GSDME, RNF19B, PLS1, GALNT2, KTN1, LSP1, EEIG1, IGF2BP3, DPYD, MUC13, SLN, ADAM9, LRP8, LRRC8D, AQR,
SENP6, PERP, ERLIN2, TLE5, LIPG, ARMCX2, RPS6KA3, SLC16A2, KMT5B, IL6ST, GPX2, NYNRIN, GALNT10, TTR, SDC2, TIMM22, LPAR1, LBH, CELF2, DARS1, MYLIP, NCSTN, TLK1, CELP, MEN1

Link: https://ncbi.nlm.nih.gov/gene/384
